# lncRNA152 experiment 247

Organism: Homo sapiens
Source: LncRNA2Target, expression changes after lncRNA knockdown or overexpression

Genes that go up (235):
FLG, ATP8B4, DDX11L9, ARHGAP42P2, FAM111B, MIR4500HG, RPS6KA6, MRPS15, TEKT4, NEDD1, RBP7, CFL1, DDX54, NOP53-AS1, LINC00971, PHACTR2-AS1, RPS3AP26, CPT2, SUV39H1, MCTS2, DCXR, TTLL11, VDAC2, HAUS8, LAMP1,
SERPINH1P1, XPO5, CLVS1, RPS3AP5, RPL12P12, RN7SL774P, LPO, NSUN2, SOAT1, ZC2HC1A, NSG2, CENPO, EZR-AS1, RN7SL395P, PTTG1, RANGRF, FTH1P12, SNRPCP16, CHRM5, GPR19, RPL39P6, BMP3, LINC01664, FYB1, MIS18A,
FAUP1, KIF18A, RCE1, MTATP8P1, KIF2C, RNU4-82P, PLK1, SLC5A5, FAM110D, KCND2, DNAJC21, CALCRL, TYMSOS, NEK2, HMOX2, ADAM1B, PSMC3IP, ZC3H12B, PLGRKT, HNRNPA1P25, HNRNPA3P9, ANP32E, TMSB4XP2, MYBL2, CCDC85A,
EGOT, SNORD62B, CCT5, RFC2, LSM5, SLAMF7, CC2D2B, AURKA, MT-TS2, NOL11, MCF2L2, ATP1B3, RPS29P5, ASXL3, MORC4, TRIB2, SYNCRIP, DEPDC1-AS1, RPL7A, RPL7AP30, STIP1P3, HNRNPRP1, RCN3, POLA1, SYCE2,
ELMOD1, PHB1P11, MMS22L, ISCA1P4, CUBN, SNORA14A, EYA2, OR10K2, TEX9, LOC107987423, RPL11P3, UBAC2, UCN, PDCL3P7, SMC2-DT, DBIL5P2, NCAPG2, BUB1B, CASC18, GLE1, PLCE1, JCHAIN, DERL1, HCG14, NLRP4,
ANKRD23, MDFIC, WDR76, IFNLR1, RPS2, MORF4, GALNT5, RUVBL1, SNORA23, DTD2, RNF217-AS1, UPRT, PSMB2, KRT18P21, LINC01697, KNTC1, RPL19P20, MTHFD1, TEX38, MGAT5B, LINC01115, SIAH2-AS1, ZNF204P, EED, STMN1,
PARPBP, ACTG1P17, SP140L, BNIP3P39, RPS26P47, DNAH9, WASF3-AS1, YBX1P6, PPIA, GINS4, ARF4-AS1, MLH1, HROB, POLA2, DRD1, MS4A14, LINC03040, RBMX, OR2AT4, H2BW2, EIF1AXP1, ANKRD62, CDC6, TK1, IHH,
AZIN2, ZCWPW1, RPSAP4, GINS2, OSTCP8, KRTAP4-1, DEFB131E, BAK1P1, NKX2-3, HAUS1, MTND6P21, PRCD, RPL12P14, ZNF681, GTSE1, RPSAP3, NUDT15, GNL3LP1, DHFR, LINC00996, LINC01546, LINC00322, HOXC-AS2, ACSL5, COX7B,
XRCC2, ADAMTS5, PRC1, ZNF85, CLEC4M, NPM1P35, RPL8P2, PFN1P1, CEP85, C1QBP, TTK, KCTD14, FITM1, AGPAT5, EXO1, YPEL1, PATE2, CEP97, DUTP6, DNAAF11, DTL, RNASEH2C, KBTBD7, ETV4, RPS15AP30,
HSPD1, LINC01722, SLC18B1, EIF3LP1, LINC00102, RPL17P50, SCGB1B2P, GJC2, LINC02269, HMMR

Genes that go down (241):
CRYBB2, TMTC3, OR7E99P, EFNA1, BAAT, RALGPS1, HP, PON1, PLPP7, NPIPB12, RPL36AP26, VILL, WASHC5-AS1, HRCT1, ESYT2, CNBD1, BMS1P2, MIR6807, CLEC12A-AS1, ZNF488, RO60, VDAC1P2, SLC23A3, HIGD2B, PLK2,
SLC38A7, MIR3936HG, METTL21EP, NELL2, SLC6A20, C10orf67, BMPR1AP1, TNFRSF14, ART3, ERVH-1, ACVR1, GATA4, XRCC6P3, PROZ, NRSN2-AS1, OR6Y1, MTCO3P29, CASS4, PKMP3, HNRNPA1P22, H3P16, CD74, OR56A1, DUOX2, DIO1,
GEM, LINC01908, RPSAP52, RYR1, LINC01465, PRRT3, DIRC3, PLPP6, OR13I1P, POU5F2, NDUFA5P10, ITGA4, BTBD10, PIK3R2, DDX11L10, GJB4, LINC02352, LINC01269, SNORA73B, EMILIN3, HCG20, HTR5BP, PAFAH1B2, CISH, GRM6,
RIOK3, EEF1GP5, HLA-K, LINC01270, CACNA1B, MYCL, MOSPD1, SLC13A2, LINC01567, PBX2, FDPSP8, PRMT8, WNT9A, TTC39B, CYP3A43, BOK-AS1, CATSPER2P1, RPL10P1, THEM5, STAB1, LINC01378, MTND5P1, ZFAND5, ABLIM3, COL10A1,
LINC02517, LINC02532, GUCY2F, PDGFD, CCDC102B, FRMD6, SEL1L3, TLK2P2, TUSC3, HHLA2, YY1AP1, RPL18AP2, RPL6P21, BTBD19, ENDOU, CLDN3, LINC00957, GOLGA8A, RPL17P22, LTBP3, BATF2, MRNIP, ARHGAP27, NUCB2, SMIM2,
SGK2, MIR1206, HSFX3, SUN1, NXF3, LYNX1-SLURP2, SEMA3B-AS1, GRM4, RNASE1, DIPK1C, LINC01398, SAPCD1, P3H1, CALB1, IGFL1P1, ZBTB22, ERN2, FANCD2OS, SMPD5, DNAJB2, RMST, TCP1P3, SPTY2D1, ERV3-1, NFE2L3P1,
LINC01768, CLIP1-AS1, ATP6V0C, MATN2, PNPLA6, KLF8, RPL23AP18, LURAP1, CLIC1, MMP13, PRSS12, ZCCHC9, FGF23, FERP1, CRTC2, RGS9, NAT9, KCNG4, LINC01303, MZF1, RPSAP69, SLCO1B1, SNN, HDAC11-AS1, PIK3IP1,
LINC01237, KRT13, NPIPA5, RORB-AS1, CDRT15, CFAP97D1, RN7SL610P, KRT18P2, LINC00437, C1QTNF9, PDIA3, TPM1, SCN2A, EVA1A, RRS1-DT, ALPG, ELL3, SLC35B4, LSMEM1, MEAK7, ASPHD2, DOCK1, PTPRVP, DELEC1, CEACAM7,
IL36RN, IGFBP6, DNER, FAM193B, RAB9A, RASA4B, OLFML2B, MEF2D, WSB2, FAM209A, LVRN, LDLR, ETV1, CCR2, WASIR2, RPSAP12, CLCF1, WASH4P, VIPR1-AS1, LINC02899, IGFBP7, FUT7, CYP4B1, UNC93B4, SNX33,
PRRT3-AS1, LINC01341, ANKRD20A19P, SGIP1, OR51E2, LAPTM5, TP53TG3D, TMPRSS6, PTGIR, CALHM5, LOC100509620, TTC3-AS1, DLSTP1, RASGRF2, RN7SL470P, C1QTNF4
